Organism: Homo sapiens
Source: Harmonizome dataset CMAP Signatures of Differentially Expressed Genes for Small Molecules
Set type: small molecule perturbation
Association: gene-small molecule associations by differential expression of gene following small molecule perturbation
Measurement: gene expression by microarray

Increased expression (100):
- AAK1 (AP2 associated kinase 1)
- ABCC9 (ATP binding cassette subfamily C member 9)
- ACTC1 (actin alpha cardiac muscle 1)
- ACVR1B (activin A receptor type 1B)
- ADAM11 (ADAM metallopeptidase domain 11)
- ADCK2 (aarF domain containing kinase 2)
- ANGPTL4 (angiopoietin like 4)
- ARVCF (ARVCF delta catenin family member)
- CCDC170 (coiled-coil domain containing 170)
- CD1E (CD1e molecule)
- CD300C (CD300c molecule)
- CDK13 (cyclin dependent kinase 13)
- CDO1 (cysteine dioxygenase type 1)
- CLDN1 (claudin 1)
- CNGB3 (cyclic nucleotide gated channel subunit beta 3)
- COL21A1 (collagen type XXI alpha 1 chain)
- CRHR2 (corticotropin releasing hormone receptor 2)
- CSF2RB (colony stimulating factor 2 receptor subunit beta)
- CYP2A6 (cytochrome P450 family 2 subfamily A member 6)
- DMBT1 (deleted in malignant brain tumors 1)
- DUSP1 (dual specificity phosphatase 1)
- EFNB3 (ephrin B3)
- ERC2 (ELKS/RAB6-interacting/CAST family member 2)
- ERN2 (endoplasmic reticulum to nucleus signaling 2)
- ESR1 (estrogen receptor 1)
- EYA4 (EYA transcriptional coactivator and phosphatase 4)
- FABP6 (fatty acid binding protein 6)
- FAIM2 (Fas apoptotic inhibitory molecule 2)
- FBXO22 (F-box protein 22)
- FRMD4B (FERM domain containing 4B)
- GNAO1 (G protein subunit alpha o1)
- GP5 (glycoprotein V platelet)
- GPR25 (G protein-coupled receptor 25)
- GTPBP1 (GTP binding protein 1)
- H2BC13 (H2B clustered histone 13)
- H4C6 (H4 clustered histone 6)
- HCN4 (hyperpolarization activated cyclic nucleotide gated potassium channel 4)
- IBA57 (iron-sulfur cluster assembly factor IBA57)
- IFI27 (interferon alpha inducible protein 27)
- IMPG2 (interphotoreceptor matrix proteoglycan 2)
- IZUMO4 (IZUMO family member 4)
- KALRN (kalirin RhoGEF kinase)
- KCNAB1 (potassium voltage-gated channel subfamily A regulatory beta subunit 1)
- KCNN1 (potassium calcium-activated channel subfamily N member 1)
- KRT33A (keratin 33A)
- MAB21L1 (mab-21 like 1)
- MAN2A2 (mannosidase alpha class 2A member 2)
- MAPK10 (mitogen-activated protein kinase 10)
- MAPK11 (mitogen-activated protein kinase 11)
- MEFV (MEFV innate immunity regulator, pyrin)
- MMP17 (matrix metallopeptidase 17)
- MRNIP (MRN complex interacting protein)
- MSLN (mesothelin)
- MT1HL1 (metallothionein 1H like 1)
- MXRA5 (matrix remodeling associated 5)
- MYO9B (myosin IXB)
- NEK1 (NIMA related kinase 1)
- NEK9 (NIMA related kinase 9)
- NF1 (neurofibromin 1)
- NNMT (nicotinamide N-methyltransferase)
- NPTX1 (neuronal pentraxin 1)
- NPY2R (neuropeptide Y receptor Y2)
- OAS1 (2'-5'-oligoadenylate synthetase 1)
- OCA2 (OCA2 melanosomal transmembrane protein)
- OLAH (oleoyl-ACP hydrolase)
- OLFM1 (olfactomedin 1)
- OR12D3 (olfactory receptor family 12 subfamily D member 3)
- PAX8 (paired box 8)
- PDE10A (phosphodiesterase 10A)
- PDIA2 (protein disulfide isomerase family A member 2)
- PDLIM3 (PDZ and LIM domain 3)
- PIK3IP1 (phosphoinositide-3-kinase interacting protein 1)
- PKNOX2 (PBX/knotted 1 homeobox 2)
- PLEKHG3 (pleckstrin homology and RhoGEF domain containing G3)
- PRLR (prolactin receptor)
- PRY (PTPN13 like Y-linked)
- QTGAL (queuosine-tRNA galactosyltransferase)
- RAB30 (RAB30, member RAS oncogene family)
- RBFOX1 (RNA binding fox-1 homolog 1)
- RETN (resistin)
- RPL7 (ribosomal protein L7)
- RUBCNL (rubicon like autophagy enhancer)
- SCLY (selenocysteine lyase)
- SCN11A (sodium voltage-gated channel alpha subunit 11)
- SCNN1A (sodium channel epithelial 1 subunit alpha)
- SDS (serine dehydratase)
- SERPINA7 (serpin family A member 7)
- SMARCA2 (SWI/SNF related BAF chromatin remodeling complex subunit ATPase 2)
- SMO (smoothened, frizzled class receptor)
- SPINK1 (serine peptidase inhibitor Kazal type 1)
- TAS2R4 (taste 2 receptor member 4)
- TBCD (tubulin folding cofactor D)
- TFDP3 (transcription factor Dp family member 3)
- TGM4 (transglutaminase 4)
- TMEM74B (transmembrane protein 74B)
- TNFSF18 (TNF superfamily member 18)
- TRADD (TNFRSF1A associated via death domain)
- TRIM3 (tripartite motif containing 3)
- XAF1 (XIAP associated factor 1)
- ZIM2 (zinc finger imprinted 2)

Decreased expression (99):
- ZMAT5 (zinc finger matrin-type 5)
- ZNF140 (zinc finger protein 140)
- PLEKHF1 (pleckstrin homology and FYVE domain containing 1)
- ZNF862 (zinc finger protein 862)
- CA5BP1 (carbonic anhydrase 5B pseudogene 1)
- HOXB5 (homeobox B5)
- SPIDR (scaffold protein involved in DNA repair)
- CHM (CHM Rab escort protein)
- DNAJA4 (DnaJ heat shock protein family (Hsp40) member A4)
- TWF2 (twinfilin actin binding protein 2)
- SCAI (suppressor of cancer cell invasion)
- FBXW7 (F-box and WD repeat domain containing 7)
- PLAC8 (placenta associated 8)
- THOP1 (thimet oligopeptidase 1)
- CCNO (cyclin O)
- MMP3 (matrix metallopeptidase 3)
- CEP85 (centrosomal protein 85)
- PPP6R3 (protein phosphatase 6 regulatory subunit 3)
- CORO1A (coronin 1A)
- SARS2 (seryl-tRNA synthetase 2, mitochondrial)
- ACAD10 (acyl-CoA dehydrogenase family member 10)
- MFSD11 (major facilitator superfamily domain containing 11)
- BEND5 (BEN domain containing 5)
- STARD3 (StAR related lipid transfer domain containing 3)
- MVP (major vault protein)
- PAX9 (paired box 9)
- ABL2 (ABL proto-oncogene 2, non-receptor tyrosine kinase)
- BTC (betacellulin)
- KIRREL1 (kirre like nephrin family adhesion molecule 1)
- GLS2 (glutaminase 2)
- SAYSD1 (SAYSVFN motif domain containing 1)
- EDN1 (endothelin 1)
- ZBED1 (zinc finger BED-type containing 1)
- OVGP1 (oviductal glycoprotein 1)
- NDE1 (nudE neurodevelopment protein 1)
- PACSIN3 (protein kinase C and casein kinase substrate in neurons 3)
- ZMYM3 (zinc finger MYM-type containing 3)
- IL7R (interleukin 7 receptor)
- ATG16L1 (autophagy related 16 like 1)
- ZNF205 (zinc finger protein 205)
- YY2 (YY2 transcription factor)
- BMP4 (bone morphogenetic protein 4)
- ANKRD36 (ankyrin repeat domain 36)
- EPHA4 (EPH receptor A4)
- GTF2A1 (general transcription factor IIA subunit 1)
- OPLAH (5-oxoprolinase, ATP-hydrolysing)
- PTPRS (protein tyrosine phosphatase receptor type S)
- MIS18BP1 (MIS18 binding protein 1)
- SLC38A10 (solute carrier family 38 member 10)
- RWDD2A (RWD domain containing 2A)
- FUT1 (fucosyltransferase 1 (H blood group))
- ABHD18 (abhydrolase domain containing 18)
- TOP6BL (TOP6B like initiator of meiotic double strand breaks)
- CCNT1 (cyclin T1)
- RFX7 (regulatory factor X7)
- ZNF611 (zinc finger protein 611)
- UGT8 (UDP glycosyltransferase 8)
- ATF7IP2 (activating transcription factor 7 interacting protein 2)
- EPHX2 (epoxide hydrolase 2)
- ODAD2 (outer dynein arm docking complex subunit 2)
- ERCC3 (ERCC excision repair 3, TFIIH core complex helicase subunit)
- ZBTB22 (zinc finger and BTB domain containing 22)
- NFIX (nuclear factor I X)
- TAF4B (TATA-box binding protein associated factor 4b)
- POMT2 (protein O-mannosyltransferase 2)
- C1QTNF1 (C1q and TNF related 1)
- IL24 (interleukin 24)
- TMEM156 (transmembrane protein 156)
- HIVEP3 (HIVEP zinc finger 3)
- SCYL2 (SCY1 like pseudokinase 2)
- ZNF227 (zinc finger protein 227)
- ZNF768 (zinc finger protein 768)
- MANBA (mannosidase beta)
- CCNJL (cyclin J like)
- ASCC2 (activating signal cointegrator 1 complex subunit 2)
- ODF2 (outer dense fiber of sperm tails 2)
- TEP1 (telomerase associated protein 1)
- MYLIP (myosin regulatory light chain interacting protein)
- IFIT2 (interferon induced protein with tetratricopeptide repeats 2)
- BCAS3 (BCAS3 microtubule associated cell migration factor)
- KDM7A (lysine demethylase 7A)
- TPCN1 (two pore segment channel 1)
- FBXL15 (F-box and leucine rich repeat protein 15)
- HOXA4 (homeobox A4)
- TRPM4 (transient receptor potential cation channel subfamily M member 4)
- KIAA0513 (KIAA0513)
- NR3C2 (nuclear receptor subfamily 3 group C member 2)
- H1-4 (H1.4 linker histone, cluster member)
- GABPA (GA binding protein transcription factor subunit alpha)
- CHKB (choline kinase beta)
- QPCTL (glutaminyl-peptide cyclotransferase like)
- XPNPEP3 (X-prolyl aminopeptidase 3)
- TTLL7 (tubulin tyrosine ligase like 7)
- TMEM183A (transmembrane protein 183A)
- LRRC37A3 (leucine rich repeat containing 37 member A3)
- MXRA8 (matrix remodeling associated 8)
- ALG12 (ALG12 alpha-1,6-mannosyltransferase)
- VGLL3 (vestigial like family member 3)
- PPM1G (protein phosphatase, Mg2+/Mn2+ dependent 1G)

Gene list: flunisolide-3747
